CPC006 HEPG2 6H-BRD-K71726959-122.55
Homo sapiens, Enrichr library LINCS L1000 Chem Pert

Set type: genes differentially expressed after treatment with a drug or compound
Resource: https://clue.io/

Up-regulated or higher (86):
PTPRC, TBC1D1, HSPG2, ALDH3A2, ARID4A, BMP10, TELO2, ADCK2, SLC14A2, FKBP1A, SH3BP5, ABCA5, APOE, FAM153A, ASAP2, LCK, RAB3GAP2, BNIP3L, ITCH, DTNA, ATP6V0A1, FBXO21, CTRB2, CCL5, FZR1,
COL4A3, GNL3L, API5, PPP1CA, CHD8, CALY, IDUA, ATP1B1, JUN, ZNF132, FAM149B1, NR0B1, KIF18B, CCDC30, EPB41L1, ARIH1, TGM2, TBXA2R, LOC100507009, CIRBP, HNRNPA3, BCKDHB, ABCA6, HSPA1L, DDB2,
RTN3, DKK3, COQ8A, GOLPH3L, ALG12, CLDN15, TCTA, AP1M2, C1orf35, LEPR, NOX1, GYG2, BRD3OS, TM9SF1, PTMA, DMWD, ATRAID, GUF1, PRDM2, ZNF83, NR0B2, HTR5A, TBC1D13, DLEC1, CYP51A1,
ATP6V0A2, KLHL20, EPOR, NUDT21, CMA1, HUNK, IQGAP1, ACAA2, NPR1, HAVCR1, NRG1

Down-regulated or lower (66):
- ZNF79 (zinc finger protein 79)
- HFE (homeostatic iron regulator)
- EGFL6 (EGF like domain multiple 6)
- BECN1 (beclin 1)
- ZYX (zyxin)
- CRB1 (crumbs cell polarity complex component 1)
- ZNF783 (zinc finger protein 783)
- SLC19A4P (solute carrier family 19 member 4, pseudogene)
- SNHG20 (small nucleolar RNA host gene 20)
- CLDN7 (claudin 7)
- BCAT1 (branched chain amino acid transaminase 1)
- APOC2 (apolipoprotein C2)
- IGHM (immunoglobulin heavy constant mu)
- ALMS1 (ALMS1 centrosome and basal body associated protein)
- BLK (BLK proto-oncogene, Src family tyrosine kinase)
- FKBP4 (FKBP prolyl isomerase 4)
- FGA (fibrinogen alpha chain)
- ZNHIT2 (zinc finger HIT-type containing 2)
- SGF29 (SAGA complex associated factor 29)
- GATA3 (GATA binding protein 3)
- ACOT7 (acyl-CoA thioesterase 7)
- ZNHIT3 (zinc finger HIT-type containing 3)
- RFPL2 (ret finger protein like 2)
- SQOR (sulfide quinone oxidoreductase)
- SEC61A2 (SEC61 translocon subunit alpha 2)
- ZNF839 (zinc finger protein 839)
- EML3 (EMAP like 3)
- PLA2G4A (phospholipase A2 group IVA)
- ASCL1 (achaete-scute family bHLH transcription factor 1)
- ZPBP (zona pellucida binding protein)
- CREBBP (CREB binding lysine acetyltransferase)
- ZNHIT6 (zinc finger HIT-type containing 6)
- ASMT (acetylserotonin O-methyltransferase)
- CALML4 (calmodulin like 4)
- SNTB2 (syntrophin beta 2)
- ATP9A (ATPase phospholipid transporting 9A)
- PLSCR2 (phospholipid scramblase 2)
- HCG4B (HLA complex group 4B)
- DYNC1LI2 (dynein cytoplasmic 1 light intermediate chain 2)
- TMEM109 (transmembrane protein 109)
- ATP2B2 (ATPase plasma membrane Ca2+ transporting 2)
- BAHD1 (bromo adjacent homology domain containing 1)
- ASCC3 (activating signal cointegrator 1 complex subunit 3)
- ICAM3 (intercellular adhesion molecule 3)
- ADGRB1 (adhesion G protein-coupled receptor B1)
- ABCG1 (ATP binding cassette subfamily G member 1)
- RTL10 (retrotransposon Gag like 10)
- SLC29A1 (solute carrier family 29 member 1 (Augustine blood group))
- CENPC (centromere protein C)
- CNOT4 (CCR4-NOT transcription complex subunit 4)
- DAG1 (dystroglycan 1)
- PLXNA1 (plexin A1)
- RNASEH2A (ribonuclease H2 subunit A)
- CHI3L1 (chitinase 3 like 1)
- ATP2C1 (ATPase secretory pathway Ca2+ transporting 1)
- APEH (acylaminoacyl-peptide hydrolase)
- ZSCAN12 (zinc finger and SCAN domain containing 12)
- BABAM2 (BRISC and BRCA1 A complex member 2)
- ZBTB3 (zinc finger and BTB domain containing 3)
- HSPH1 (heat shock protein family H (Hsp110) member 1)
- PLXDC1 (plexin domain containing 1)
- MELK (maternal embryonic leucine zipper kinase)
- AAK1 (AP2 associated kinase 1)
- PLSCR4 (phospholipid scramblase 4)
- RFC2 (replication factor C subunit 2)
- CALML5 (calmodulin like 5)
